# Vorinostat-Resistant Hct116 Vorinostat-Resistance Candidate GSE56788 7

Organism: Homo sapiens
Source: Enrichr library RNAseq Automatic GEO Signatures Human
Set type: genes differentially expressed between conditions of a GEO RNA-seq study

Up-regulated or higher (250):
ABHD4, ABL2, ACSL5, ACTN1, ACVR2B, ADAM17, ADAM9, ADIPOR1, ADIPOR2, AKAP13, ANK2, ANKH, AP1S1, AP2S1, AP3S1, APOBEC3B, ARF4, ARHGEF10, ARID3A, ARIH2, ARPC1A, ATF1, ATF3, ATP13A3, AXL,
B3GALNT2, B4GALT2, BCAR3, BCL2L12, BMI1, BTG3, BUD31, C12orf75, CA2, CALM3, CANT1, CARNMT1, CASP7, CCN1, CCN2, CCNY, CCNYL1, CD55, CD59, CENPH, CENPN, CHRNB1, CLMN, CLU, COL12A1,
COL6A3, COLGALT1, CRIM1, CTNNAL1, CXCL16, DDIT3, DENND5B, DIP2C, DNAJB9, DOCK9, DPH6, DPP9, DPY19L1, DUSP5, EBAG9, EEF1A2, EFNB2, EGR1, EIF4EP2, EIF5, EMP1, EPB41L4B, EPHA2, ERBIN, ERGIC2,
ETS1, EXT2, F3, FERMT2, FOSL1, FRMD6, FYTTD1, GALNT1, GALNT7, GARS1, GDF15, GFPT1, GIPC1, GNA12, GPAT3, GPRC5A, GREB1L, HAX1, HMGA2, HMGCS1, HNRNPH3, HPRT1, HSF1, IBTK, IFFO2,
IFRD1, IGF1R, IGF2BP2, IL1RAP, IL6R, ISCU, ITGA2, ITGA6, ITGB1, ITGB5, ITSN2, JAK1, JUN, KCMF1, KCTD20, KLF4, LAMB3, LAMC1, LARGE1, LETM2, LIFR, LIMA1, LYPLA1, MAF1, MAP2K3,
MAPK8, MARS1, MEAK7, MGLL, MIDN, MTHFD2, MYO5B, NCEH1, NECAP1, NECTIN2, NEDD4, NEK7, NEMP1, NF2, NOMO3, NR1D2, NR3C1, NRBP1, NUS1P1, OCLN, OSTM1, OXCT1, OXSR1, PABPC4, PALS1,
PBX3, PDGFA, PDGFB, PFDN2, PGAP6, PHTF2, PIP4K2A, PIR, PLAC1, PLEK2, PLK2, POMP, PPP1R26, PPT2, PRAG1, PRKAG2, PRXL2C, PSAT1, PSMA2, PSMB2, PSMB6, PSMB7, PTBP2, PTPN14, QKI,
RAB12, RAB5A, RALGPS2, RAP1B, RAP1GAP2, RASSF8, RDH10, RHEB, RNF10, ROR1, RPIA, RPS6KC1, RRAS2, RTN4, SAMD4A, SBF1, SDC1, SDC4, SEC14L1, SEC23A, SEMA7A, SERPINE1, SHB, SHCBP1, SLC4A7,
SLC7A11, SMAD3, SMURF2, SOCS3, SRPRA, STK40, SUCO, SUMO3, SYTL3, TCF7, TGFB1, TGFBR3, THAP12, TIMP2, TINAGL1, TLE1, TMED9, TMEM131, TMEM147, TMEM245, TNRC6A, TNS4, TRIB3, TRIM16, TRIM16L,
TRIP10, TSPAN14, TSPAN5, TVP23B, TXNDC5, TXNRD1, TYRO3, UAP1, UPP1, USP12, USP46, VAMP7, VPS36, VRK1, VSIR, WNT7B, YBX3, YES1, ZDHHC18, ZDHHC2, ZEB1, ZFAND1, ZFYVE9, ZRANB1, ZSWIM6

Down-regulated or lower (250):
MBP, HMGN4, ABHD10, CMTM4, C6orf62, B3GNT5, SF3B5, PHF6, RAP2A, KCTD12, BLCAP, F8A1, KLF16, SRXN1, H2AX, EI24, PNMA1, SPTSSA, FAM171A1, REPIN1, SMARCD1, FANCF, ANAPC13, NGRN, RETSAT,
UBA2, KLHL9, TRIM59, EPOP, TM4SF18, GLRX5, SLC6A6, ZNF480, FAM89B, H1-0, PLCB3, SLC25A10, ATP6V1F, UBALD2, CRKL, SOCS6, BRK1, CRYBG1, PIK3R2, VANGL1, ZBTB33, TOMM5, MAVS, GOLGA3, SLC5A3,
MARS2, SLC26A2, ZNF761, LRRC8A, CRK, PCDH7, RAP2B, SRSF8, BRD3, FBXO30, H1-10, ATXN1L, PHLDA1, KIAA1143, ITGB8, HOXB9, MYD88, C5orf24, SOX12, LAMP1, HIGD2A, HNRNPH2, UBAC2, NFIL3, MEX3C,
RABL6, ZNF845, SYT1, GRHL2, MSL3B, SZRD1, UBQLN2, FAHD1, TRIM65, ATXN7L3B, RBM15B, UBAP2, SNX30, RAB25, PNRC2, MAGEF1, ARF3, AGO1, STK35, KLHDC10, IFITM3, CCSAP, STAMBP, SMARCD2, RRAGA,
FBXO34, TBCC, WBP1L, ZBTB6, FAAP100, KBTBD6, UHMK1, CERK, GPBP1, TOB1, FZD2, CHMP1B, RHOB, SRP9, ZNF518B, AKIRIN1, GPC4, VCPIP1, TPGS2, TRIM44, WSB2, SEPHS2, CD44, SEC61A1, MFAP3L,
PCBP1, ZBED4, AKAP12, MEX3A, THEM6, IER5, SLC39A9, PDP1, ZNF770, TSPYL1, TRIAP1, SP1, DERL1, PPP1R12C, BAG5, MCM3, GSTP1, ZNF160, COX6A1, LUZP1, TSPAN3, RRS1, NSMCE3, MARCKS, ADO,
BIRC2, STK39, EID1, NXF1, PIGS, RMI2, SMIM30, ARPP19, TMEM203, CISD2, YWHAG, UQCRFS1, F2R, SIK2, SNN, CSTF2T, C6orf120, WDR46, CENPB, POMT2, RTL6, SLC31A1, TXLNA, SOCS5, NANP,
MKX, HEXIM1, ZKSCAN8, CBX5, MGAT2, MARVELD1, SELENOO, PDXP, ARIH1, HNRNPA0, CREBZF, RTL8A, IFIT5, RPL36AL, SMCR8, SOX4, CBX2, ERRFI1, CD24, TEAD2, ZNF714, MRPS16, UQCR10, TOB2, TAF7,
ZNF281, LTBR, RTL8C, ENDOD1, HASPIN, IMP3, ARF6, SMARCE1, C2orf69, NDUFB8, CDK2AP1, TRMT10C, C6orf47, CBX6, UTP3, MRPL50, COX8A, CANX, MAP3K2, FAM168B, PTPMT1, SPIN4, PRMT6, ELFN2, TNS3,
UTP14C, C4orf46, S100A4, ZNF22, IMPA1, STK4, ZFP62, TUBB3, MARCKSL1, MRS2, SFN, ZCCHC3, RNF26, EXOC8, NIBAN2, FTL, ZBTB5, ATXN10, MED28, DCBLD2, ITPRIPL2, CFAP97, GNPTAB, SPTLC2, ENOPH1

Study: GSE56788
